Dexmedetomidine_HS-578T
Homo sapiens, Harmonizome dataset Tahoe Therapeutics Tahoe 100M Perturbation Atlas

Dexmedetomidine perturbation in HS-578T cell line (Tahoe Therapeutics)

Set type: drug perturbation
Association: gene-drug perturbation associations by differential expression of gene following drug perturbation
Measurement: gene expression by RNA-seq

Increased expression (100):
COL1A1, VIM, TIMP3, CDH13, STC1, COL1A2, TGFBI, EXT1, COL6A3, COL5A1, TMSB10, PSD3, FBN1, ASPH, TMEM158, ACTG1, NAV1, ADAMTS6, LIMS1, GLIS3, INHBA, CALD1, ITGA2, TM4SF1, NKAIN3,
HMGA2, F3, PLOD2, SDC2, CLMP, SEMA5A, AHNAK, TPT1, ST3GAL1, S100A9, RRBP1, ZBTB20, DCBLD2, COL6A2, RPL26, VCL, TRPS1, ENO1, PDE3A, ADAM12, LTBP1, ITPR1, CAVIN1, DOCK5, DPYD,
TMSB4X, SLC24A3, IER3, LMO4, OSMR, TPM4, ZMYND8, RPS24, AGAP1, HLA-B, JARID2, CUX1, LMNA, FRMD4A, COL6A1, ATXN1, PTPRF, ANKRD12, SORBS2, ARL4C, CMIP, PALM2AKAP2, S100A6, VCAN, COL7A1,
RFX8, LRRFIP1, RPS8, PDLIM5, RABGEF1, P4HA2, IGFBP7, PDE4D, PRSS23, ITPR2, PTPRG, GOLGB1, PLEC, ZBTB38, PHLDA1, H1-0, ABI3BP, SIPA1L3, HAS2, SMYD3, SETBP1, CD59, ARHGAP22, RPS21, IFI6

Decreased expression (100):
FN1, CXCL8, HSPA5, CADM1, PABPC1, IGFBP3, HSP90B1, SOD2, NAMPT, SPAG9, SLC39A14, ARRDC3, ZNF292, FNDC3B, ERO1A, UBR5, TRIO, QKI, LDHA, TRAM1, USP3, HILPDA, TFG, PDIA6, PDIA3,
UBA6, ADAM17, KMT2E, SQLE, B2M, ADAM9, FXR1, FTH1, ATP13A3, RYBP, ALCAM, P4HA1, RBPJ, P4HB, EDIL3, HSP90AB1, DLG1, TSC22D2, SPARC, ITGB1, RLF, CYB5R3, CANX, PKM, RNF145,
POSTN, DSTN, CLINT1, ICAM1, CCNL1, UBC, ZFAND3, UGCG, GOLGA4, TNFRSF10B, TOP2A, CAMTA1, SETD5, CD44, TAX1BP1, HYOU1, KIF1B, IL6ST, CLIC4, EPS8, MRTFA, YBX1, YWHAQ, PTK2, ESYT2,
NDRG1, RNF19A, HELZ, TAPBP, PARP8, PPP2R2A, RIOK3, PCBP2, HSP90AA1, COG5, PRRC1, RASA2, RHEB, MYO1B, ELL2, HIVEP2, MIER1, RNF24, DYRK1A, NUP58, TBL1XR1, RICTOR, ATP11B, PDE8A, KHDRBS3
